# ZNF354B

Organism: Homo sapiens
Source: CM4AI KOLF21J CRISPRi Gene Perturbation Atlas, Harmonizome

Up-regulated genes (234):
AIRE, PGR, CX3CR1, SOAT2, NXF2, KLF2, SYTL4, CLEC4D, VN1R1, GFAP, CA5A, C2CD4A, DUSP29, DNAJC5B, GIPC3, OR52P1, IL3RA, GJA10, CD200, ZNF600, TDRD15, ADGRF5, C3AR1, PLEKHS1, NPAP1,
LRRC63, NXPH3, RSPO1, FAM91A1, NKX6-2, CSTA, HTR1D, CLCF1, PLA2G5, KCNV1, GPR35, TBC1D28, FPR3, HLA-B, PTN, PHOX2A, GPR26, NHERF4, MAGEA2B, LRRC23, CRACD, OR52H1, GOLGA7B, ZC3H11C, GRXCR2,
CAPN14, RDH8, SMIM26, GJB6, HECTD3, AGTR1, ITPKA, PMP2, NOTCH2NLB, HTRA1, COX6A2, FBXO40, CSNK2A3, SPIC, SULT1A2, TMEM212, CABP5, EIF3J, ACY3, YIPF7, CSF2, TMEM108, SIGLEC5, PAX9, PDK4,
SPINK1, TWIST1, MUC20, ATAT1, PARP10, CMC4, MAPK11, SAXO3, TSPYL2, TEX53, GDAP2, VCX3B, PNLIPRP1, GALNT5, MESP1, CLEC12A, ZIC2, SCT, NIM1K, ELOVL7, PNPLA1, APOA5, GJB1, VAX2, CRX,
PAH, TRPV6, C6orf118, SPDYE11, TIMD4, PATE2, UBXN10, CD200R1, OR11A1, TBX1, PCDHGA4, AS3MT, DNAH17, GPR78, LGALS12, FBXO47, DEF8, CCK, GPR37L1, PEAK3, HNRNPA0, SNX29, ALDH3B2, HOATZ, RGCC,
LRIT1, ITGA4, PTCRA, KLRF2, GPR142, TRIM55, CDKN2C, FBXL12, IL12RB1, NOD1, GYS2, SLC28A1, TENT5D, CRTAC1, SMIM5, NIBAN3, TSPAN1, TRADD, AADACL4, LSS, GIPC1, THEM5, PLIN4, OTOL1, TAS2R19,
ADAM33, ITGA8, PPP1R3A, RHAG, DYNC1I2, SPACA6, OR8A1, ZNF441, HADHA, CD274, PRSS38, SLC26A4, NPR3, SLC25A27, SSTR3, SPNS3, SLC45A2, NTRK2, DMBX1, HTR1B, C9orf152, NANOGNB, KCNT1, KCNE4, CNOT3,
NXPE1, RYR1, MFAP5, FBXO39, AVPR1A, TAL1, IDO2, PIP, IL13, TM4SF1, RPL9, TEP1, SPINK6, KCND3, JAKMIP2, GCNT3, ERFL, LGSN, CHRNA1, LVRN, BLNK, ZNF534, BLTP3B, TMEM151A, PARP8,
CPHXL2, ANKRD34A, ADAMTSL5, SYNRG, PDIK1L, CIMIP6, SP100, LMX1A, MROH2A, NAPSA, PRRX1, RAX, SMIM38, DNAH11, TMIGD1, BDKRB1, PTPRM, GARRE1, SPAM1, MT1A, SCRT1, RTN4RL1, PITX2, CCDC42, PTS,
DHRS9, DHRS2, ARHGAP12, MKRN3, SOWAHB, IL6, HBG2, MEPE, GP2
